# Stanozolol-150 mg/kg in Water-Rat-Liver-3d

Organism: Rattus norvegicus
Source: Enrichr library DrugMatrix
Set type: genes differentially expressed in rat or human cells and tissues after a compound
Resource: https://ntp.niehs.nih.gov/drugmatrix/

Up-regulated or higher (326):
Abcc2, Abtb1, Acaa1b, Acaa2, Acads, Acox2, Acsm2, Actl6a, Acy1, Adi1, Adprs, Afg3l2, Auh, Ahcy, Akr1a1, Akr1d1, Akr7a3, Alas2, Alb, Alg5, Amacr, Amigo3, Anapc2, Ankrd46, Apcs,
Apoa1, Arf5, Arl1, Atp5f1d, Atp5mc1, Atp5mc3, Babam2, Bet1, Bkgd, Bloc1s2, Bola1, Bri3, C13h1orf115, C17h7orf25, C18h18orf32, C4bpa, C9, Camk1, Canx, Cavin3, Cbr4, Ccl6, Cd302, Cdc50a, Cdv3l1,
Cebpa, Cept1, Ces1e, Cisd1, Cks1b, Cldn3, Clec4f, Cmpk1, Cnn3, Cnpy3, Comt, Copb2, Cope, Cops4, Cox7a2l, Cp, Cpq, Cpt1a, Creg1, Cstb, Ctsf, Cul3, Cyp2a2, Cyp2c6, Cyp3a18,
Cyp3a23-3a1, Cyp7a1, Dctpp1, Ddc, Decr1, Dmgdh, Dnaja2, Dnajb9, Dnpep, Dohh, Dpys, Dram2, Dynll2, Echdc2, Eif2s3, Eif3g, Eif5, Emc3, Enpp2, Ephx1, Erlin1, Etf1, Exosc4, Fahd1, Fam111a,
Fbxo7, Fbxw5, Fcf1, Fdx2, Fgf9, Fkbp11, Fmo5, Fndc3a, Fndc3b, Ftcd, Fth1, Galnt11, Gamt, Gars1, Gcgr, Gclm, Gemin6, Glul, Gmppa, Grpel1, Gsta2, Gsta3, Gstt3, Gys2, Haao,
Hacl1, Hao2, Herpud1, Hfe, Hibadh, Hprt1, Hrg, Hsd17b2, Hsd3b7, Hspa5, Hspa8, Hspb8, Hspe1, Inmt, Irf7, Jade1, Kansl1l, Katnbl1, Kcna2, Kdelr1, Kgd4, Klkb1, Lage3, Lias, LOC679725,
Lrp11, Ltap1, Macrod1, Mat2b, Mccc1, Mgat2, Mgmt, Mpc1, Mpnd, Mrpl14, Mrpl15, Mrpl16, Mrpl28, Mrpl9, Mrps14, Mrps23, Mrps33, Mrps7, Mtarc1, Mtch2, Nae1, Naxd, Ndufa5, Nfe2l2, Nit2,
Npm1, Nsun2, Ntmt1, Nudt14, Nudt16l1, Oaf, Oas1k, Orm1, P4hb, Pabir1, Parl, Pbld1, Pccb, Pdia4, Pdk1, Pecr, Pef1, Perp, Pfdn1, Pgrmc1, Phb2, Plrg1, Pold4, Polr2i, Pop5,
Ppa1, Ppp1cb, Prdx1, Prdx4, Psma1, Psma4, Psma5, Psma6, Psmb10, Psmb3, Psmb7, Psmc2, Psmd5, Psme1, Ptpn21, Pxylp1, Pyroxd2, Rab11a, Rarres2, Rbis, Rbp1, Rcbtb2, Rcl1, Rdh10, Rexo2,
Rhot1, Rmnd5a, Rnaset2, Rnf10, Rnf181, Rnf7, Rnh1, Rpl10a, Rpl12, Rpl23, Rpp14, Rps10, Rps19, Rps6, Rrp7a, Samm50, Sar1b, Sccpdh, Scoc, Sdhb, Sds, Sec11a, Sec22b, Sec23b, Selenof,
Selenop, Selenow, Sephs2, Serp1, Serpina11, Serpina3c, Serpina3m, Serpina3n, Serpind1, Sf3b2, Sft2d1, Shmt2, Slc22a18, Slc2a2, Slc2a5, Slc37a4, Slc38a3, Smad5, Smim14, Smim7, Snrnp27, Snx5, Spcs3, Srm, Ssna1,
Ssr2, Stap2, Stat2, Stbd1, Suclg1, Taf11, Tbca, Tbce, Tcp1, Tfam, Thnsl2, Timm10, Tmem126a, Tmem147, Tmem14c, Tmem176a, Tmem205, Tmem223, Tmem256, Tmem41a, Tmt1a, Tpd52l2, Tprg1l, Tram1, Trir,
Tsen34, Tspan12, Ttc1, Ttn, Txn1, Txndc12, Txndc15, Tyrobp, Ubxn6, Ugdh, Ugp2, UGT1A6, Ugt2b15, Use1, Uso1, Usp18, Usp5, Uxt, Vdac2, Vps29, Vtn, Yipf5, Yme1l1, Yrdc, Zfand6,
Zfp260

Down-regulated or lower (274):
Aadat, Abcb11, Acadl, Acadvl, Acat1, Acox1, Acp2, Acss2, Adh1c, Adora3, Adsl, Adtrp, Agpat2, Akap4, Akr1c14, Aldh3a2, Aldh6a1, Amfr, Ang, Aox1, Ap2m1, Apoa2, Apoa5, Apoc1, Apoe,
Arg1, As3mt, Asgr1, Asgr2, Tat, Atp5f1a, Atp5f1c, Atp5mc2, Atp5mf, Atp5po, Atp6ap2, Avpr1a, Azgp1, Bach1, Bmal1, Bsg, Btg2, C2, C3, C4bpb, Ca3, Calm2, Carhsp1, Ccdc80, Cd14,
Cdc42, Cdip1, Cdo1, Cela1, Ces1c, Chka, Chpt1, Cisd3, Clpx, Col18a1, Cops9, Cox7b, Cpb2, Crot, Csad, Cth, Cxcl1, Cxcl12, Cyb5a, Cycs, Cyp17a1, Cyp1a2, Cyp2c22, Cyp2e1, Cyp4f6,
Cyp51, Dgat2, Dhrs3, Dio1, Dnase1l3, Uox, Ebp, Ece1, Echdc1, Egfr, Enpp3, Ephx2, Erp29, Esd, Etfb, F10, Fabp1, Fabp7, Fads1, Fbxo9, Fetub, Fh, Fmo1, G6pc1, Gabarap,
Gbe1, Gc, Gck, Gckr, Gjb1, Gk, Glod5, Gls2, Gnmt, Gstm1, Hadh, Hmga2, Hmgcr, Hmgcs1, Hp, Hsbp1, Hsd17b12, HSD3B, Ibsp, Icam1, Idi1, Igfbp3, Inhbe, Insig2, Irf2bpl,
Itih3, Itih4, Jagn1, Jtb, Kank1, Pnp, Kynu, Ldha, Lipc, LOC120101643, LOC302085, LOC685548, Lrp1, Lrpprc, Lypla2, Mag, Map2k5, Mat1a, Mdh2, Mgst1, Mif, Mrfap1, Mrpl41, Mrps35, Mrps5,
Msmo1, Mvd, Mvk, Ndufaf8, Ndufb7, Ndufb8, Nipsnap1, Nlgn2, Npc2, Nrbp2, Nrep, Nsdhl, Nt5e, Nudt4, Os9, Osgin1, Otc, Pacc1, Pah, Park7, Pcca, Pck1, Pdia3, Pemt, Pex13,
Pfkfb1, Pgam1, Pgap6, Phlda3, Pigr, Pkdcc, Plau, Plg, Pmvk, Pnrc1, Pon1, Pon2, Popdc2, Ppdpf, Ppp1r3c, Ppp2r5e, Prelid1, Prodh1, Psmc1, Psmg1, Ptcd3, Pts, Pttg1ip, Pum3, Pxmp2,
Pxmp4, R3hdm2, Ran, Rbbp7, Retsat, RGD1561181, RGD1564906, RGD1565157, Rida, Rnase4, Rnf8, Rpl10, Rpl18, Rpl32, Rpl35a, Rpl6, Rps11, Rps15, Rps17, Rps20, Rps3a, Rps8, Sc5d, Scp2, Sdf4,
Sert1, Shfl, Sigmar1, Slc10a1, Slc16a1, Slc25a30, Slc38a2, Slc6a13, Slco2b1, Smpd1, Snrpel1, Snw1, Sod1, Sparc, Spp2, Sptbn1, Srd5a1, St3gal6, Stac3, Sts, Sult1a1, Sult1e1, Sult2a1, Sumo3, Swi5,
Tacr1, Tgm2, Tgoln2, Tmed7, Tmed9, Tmem150a, Tmem50a, Tmem97, Tmpo, Tpt1, Trap1, Tsc22d1, Tsku, Tst, Tubb4b, Uqcrh, Urah, Vdac3, Vegfa, Vkorc1, Wbp1l, Zfp354a, Zfp36, Zfp36l1
